Gene list: GSE101239 5 V 6 VALPROIC ACID MOUSE
Species: Mus musculus
Database: Enrichr library RummaGEO DrugPerturbations 2025
Study: GSE101239
Set type: genes differentially expressed after treatment with a drug or compound
Resource: https://rummageo.com/

Up-regulated or higher (989):
A4galt Abat Abcc1 Abcc9 Abcg2 Abhd12 Abhd2 Abhd3 Abr Abtb2 Acan Ace2 Acer2 Acot11 Acp6 Acsl3 Acvrl1 Adam12 Adam15 Adam18 Adam22 Adam9 Adamtsl5 Adap2 Adgra1
Adgrb1 Adgre5 Adgrl4 Adm Adora1 Afap1l2 Afg1l Agpat5 Ajm1 Akap12 Aldh2 Aldoa Als2cl Amotl2 Ampd3 Amz1 Angptl1 Ankfn1 Ankrd28 Anks1b Ankzf1 Anxa7 Aph1b Aplp2 Apmap
Apod App Arfgef2 Arfgef3 Arhgap1 Arhgap24 Arhgap29 Arhgap31 Arhgef10 Arhgef15 Arhgef19 Arl8b Armcx3 Armh4 Arpp21 Arrdc3 Arsb Art3 Asah1 Asap1 Asb2 Asic2 Asic4 Aspn Asrgl1
Astn2 Ate1 Atg16l2 Atg9a Atn1 Atp13a5 Atp2b2 Atp2c1 Atp6ap1 Atp8a1 Atp9a Axl B2m B3gat1 B3gnt7 B4gat1 Bcam Bcas1 Bcat1 Bcl6 Bet1 Bhlhe41 Bicd2 Bmp7 Brinp1
Brinp2 Bsg Btd C1galt1 C1qb C1ql1 C1ql3 Ca11 Ca4 Ca8 Cacng7 Cadm2 Cadm4 Calcrl Cald1 Canx Capn5 Capns2 Cask Caskin2 Cav1 Cav2 Cavin1 Cbx7 Cc2d2a
Ccdc39 Ccm2l Ccn2 Ccnt2 Ccpg1 Ccrl2 Cd101 Cd81 Cdh11 Cdh13 Cdh6 Cdo1 Cercam Cfap69 Cfh Cgnl1 Chadl Chordc1 Chpf Chpt1 Chrm1 Chst11 Chst2 Chst3 Chst5
Chst8 Cimap1d Cipc Clgn Clic5 Clk1 Clk4 Clmn Cln3 Cnbd2 Cnot6l Cntfr Cntn1 Cntn6 Cobll1 Col11a2 Col18a1 Col27a1 Col4a3 Col9a2 Colec12 Coxfa4l2 Cp Cpeb2 Cpq
Cpt1c Cracdl Creb3l2 Crebrf Creg1 Creg2 Creld2 Crip1 Crls1 Crtap Cryab Csmd1 Csmd2 Csmd3 Cspg4 Csrp1 Ctdspl Ctsb Ctsd Ctso Ctss Cux2 Cx3cl1 Cxcl14 Cyb561a3
Cyld Cysltr2 Cyyr1 Dab2 Ddhd1 Ddrgk1 Decr1 Degs1 Dennd10 Dennd2b Dgka Dgkb Dipk1a Dlc1 Dlgap1 Dmtn Dnajb1 Dnajb14 Dnajb9 Dner Dnm1 Dnm3 Dock10 Dock6 Dock9
Dpf2 Dpp10 Dpp6 Dpyd Dram2 Dscam Dsel Dst Dusp1 Dusp11 Dusp12 Dusp15 Dusp26 Dusp6 Dync2i1 Ebf4 Ece1 Ecm2 Edil3 Edn1 Ednra Eef1a2 Eeig1 Egflam Egr1
Ehd2 Ehd3 Ehhadh Eif4b Elfn1 Elfn2 Emc7 Emcn Endod1 Enho Enpep Enpp2 Eogt Epas1 Nbl1 Epdr1 Epn2 Eps8l1 Eps8l2 Erap1 Ercc2 Ermn Ermp1 Ero1b Errfi1
Esam Ets1 Etv1 Evi2a Extl1 Fa2h Fads6 Faim2 Fam107a Fam114a1 Fam151b Fam234a Fam3c Fam89a Farp1 Fbp1 Fcho2 Fchsd2 Fdxacb1 Fermt2 Fgf11 Fgfrl1 Fip1l1 Fkbp14 Fkbp2
Flt3l Fmnl1 Fmr1 Fndc1 Fosb Foxl2 Foxp4 Foxs1 Fpgt Frmd6 Frmd7 Fuca2 Fundc1 Fxyd5 G0s2 Gaa Gab1 Gabra1 Gabra3 Gal3st1 Galk2 Galnt10 Galnt13 Gatm Gfod1
Gfra1 Ggcx Ggt5 Ggta1 Ghdc Ghitm Gipc3 Gjb1 Gjc3 Glrb Gltp Gm2a Gnb4 Gng11 Gng7 Gnptg Gns Gpc5 Gpcpd1 Gpld1 Gpm6a Gpnmb Gpr108 Gpr155 Gpr158
Gpr162 Gpr17 Gpr37 Gpr37l1 Gpr4 Gprasp1 Gprasp2 Gprasp3 Gprc5b Gpt2 Gria3 Gria4 Grid1 Grid2ip Grik3 Grin3a Gsn Gucy1a1 Gucy1b1 H1f2 H2ac25 H6pd Ppox Hddc3 Helz2
Hexb Hexim1 Heyl Hfe Hic1 Higd1b Hip1 Hip1r Hltf Hmox2 Hrh1 Hsd17b11 Hsd17b12 Hsf4 Hspa12b Hspa1a Hspa2 Htatip2 Htra1 Ice2 Idua Ier2 Iffo1 Ifnar2 Ifngr1
Igfbp3 Igfbp7 Igsf9b Il13ra1 Il15 Il1rap Impact Inafm2 Inava Inhba Inhbb Inpp4b Inpp5b Insyn2b Ints10 Ints6l Ipo9 Irag1 Irx1 Irx6 Ism1 Itga9 Itgav Itgb8 Itih3
Itm2a Itm2b Itm2c Itpkb Itpr1 Itpr2 Jade2 Jag1 Jam3 Jun Junb Jund Kank1 Kazn Kcnab1 Kcne4 Kcnj10 Kcnj16 Kcnj8 Kcnk2 Kctd18 Kdm8 Kifc3 Kiz Klc3
Klf4 Kndc1 Krt222 Kyat1 Lad1 Lamc1 Lamc3 Lamp1 Lamp2 Laptm5 Lbh Lgals8 Lgalsl Lgi1 Lgi4 Lhfpl1 Lhfpl3 Lima1 Lims2 Lipa Lmbrd1 Lmo1 Lpcat2 Lrch4 Lrfn5
Lrif1 Lrmda Lrp1 Lrp1b Lrrc4 Lrrc57 Lrrk2 Lrrn1 Lrrtm2 Lrrtm3 Lrrtm4 Lrtm2 Lsamp Ltbp4 Luzp2 Lypd1 Lypd6 Lzts3 M6pr Malt1 Map3k7cl Map7 Map7d2 Mapk10 Marveld1
Matn4 Megf11 Mertk Mettl15 Mfsd2a Mgat4a Mib2 Mif4gd Minar1 Mkln1 Mmp16 Mmp2 Mpp2 Mro Mrpl24 Mrps33 Mrtfa Mtarc2 Mttp Myh11 Myh9 Mylk Myo1c Myo1d Myrf
Nalcn Nalf1 Nap1l5 Nbdy Nbeal2 Ncald Ncam1 Ncam2 Ncoa3 Ncoa4 Ndfip2 Ndp Ndrg1 Nebl Negr1 Neto1 Neu4 Neurl1a Nfatc2 Nherf2 Ninj2 Nipal3 Nlgn1 Nlgn2 Nlgn3
Noct Nodal Nol3 Nostrin Npas4 Npc1 Npepl1 Nr3c1 Nrcam Nrxn1 Nrxn2 Nsmaf Ntm Ntn1 Ntn4 Ntrk2 Nub1 Numb Nupr1 Nxph1 Ogdhl Oma1 Omd Omg Opcml
Os9 Osgepl1 Ostf1 Otud1 P2rx7 P2ry14 P3h4 P4ha1 P4htm Pacsin2 Parm1 Pbx2 Pcdh1 Pcdh11x Pcdh15 Pcdh17 Pcdh9 Pcdha8 Pcdhgc4 Pck2 Pcmtd2 Pcolce Pcsk1n Pcsk2 Pcsk6
Pcyox1l Pdcd6ip Pde2a Pde3a Pde4c Pde6a Pde7b Pde8b Pdgfrb Pdzd2 Pear1 Pecam1 Per2 Per3 Perp Pex5l Pex6 Pfkp Pgcka1 Ggt1 Pglyrp1 Pgp Phactr3 Phf1 Phlda1
Phldb1 Phyh Pianp Pid1 Pigb Pik3ip1 Pitpnm1 Pla2g4e Plaat1 Plaat3 Plekha2 Plekhb1 Plekhf1 Plekhg3 Plk2 Plk5 Plod1 Plp1 Plpbp Plpp4 Plppr1 Plppr5 Pls3 Plxdc1 Plxdc2
Plxnb3 Pmel Pnpla6 Pou3f1 Ppfibp1 Ppip5k1 Ppm1k Ppm1m Ppp1r12a Ppp1r15a Ppp1r16b Ppp1r21 Ppp3cc Ppt1 Ppt2 Prex1 Prickle1 Prickle2 Prkca Prkcq Prnp Proser2 Prr16 Prrt1 Prrx1
Prss23 Prune2 Psmb8 Pstpip1 Ptgds Ptpn14 Ptpn4 Ptpn5 Ptpre Ptprj Ptprm Ptprr Ptprt Pttg1ip Tns1 Qpct R3hcc1l Rab31 Rab3gap1 Rabgap1l Ramp1 Ramp2 Rap1gap Rapgef3 Rapgef5
Rapgef6 Rasgrf1 Rasgrp2 Rasgrp3 Rassf9 Rbl2 Rcn1 Rcsd1 Rdh14 Rem1 Resf1 Retreg1 Rftn2 Rfxap Rgcc Rgs3 Rgs4 Rgs5 Rgs7 Rhoa Rhob Rhoc Rhoj Rigi Rimbp2
Rin2 Rit2 Rnf13 Rnf144b Rnf25 Robo1 Rora Rorc Rps27a Rps6kl1 Rsu1 Rtkn Rxrb Ryr3 S100a13 S100b S1pr3 Sbds Scel Scg5 Scn1b Scn2a Scrg1 Sdc4 Sdha
Sdr42e1 Sec11c Sec62 Selenok Selenop Sema3d Sema3e Septin4 Septin7 Septin8 Serinc3 Serinc5 Serpind1 Serpine2 Setd7 Sgk1 Sgk3 Spp1 Sgsm1 Sh2b3 Sh3bp4 Shc4 Shfl Shisa7 Shisa9
Sik3 Sipa1 Sipa1l2 Siral2 Sirt2 Slc10a7 Slc12a2 Slc1a1 Slc22a8 Slc23a2 Slc25a15 Slc25a44 Slc2a1 Slc2a3 Slc35a1 Slc35b4 Slc35f1 Slc38a11 Slc41a2 Slc46a3 Slc4a10 Slc52a3 Slc6a13 Slc7a3 Slc9d1
Slco2b1 Slco3a1 Slit3 Slitrk1 Slitrk2 Slitrk3 Slpi Smim10l1 Smim30 Smoc1 Smox Smtn Sncg Sntg1 Snx1 Snx14 Snx22 Sorcs1 Sox10 Sox17 Sox18 Sox5 Sox8 Sp100 Spaar
Sparc Sparcl1 Spcs1 Spcs2 Speg Spock2 Spon1 Spry2 Srpk3 Srsf7 Ss18l2 Sstr1 St6galnac6 St8sia1 St8sia6 Stambpl1 Stard13 Stard9 Stat1 Stat5b Stim1 Stk32a Stom Stx4a Sulf1
Sulf2 Supt6 Susd4 Susd5 Svil Syde1 Syne1 Synm Sypl1 Sytl2 Tac1 Tafa1 Tafa2 Tafa4 Tanc1 Tap1 Tap2 Tasor Tasor2 Tatdn3 Tbc1d12 Tbx3 Tceal3 Tcerg1l Tcf7l2
Tcirg1 Tcn2 Tef Tenm1 Polk Tesk2 Tet2 Tfpi Tgfa Tgm2 Tial1 Timp3 Timp4 Tjp2 Tle6 Tm4sf1 Tmbim6 Tmed3 Tmed5 Tmed7 Tmed8 Tmem100 Tmem106b Tmem132b Tmem163
Tmem176b Tmem200b Tmem209 Tmem255a Tmem255b Tmem50a Tmem59 Tmem59l Tmem62 Tmem64 Tmem9b Tnfaip3 Tnfrsf11b Tnfrsf12a Tnfsf10 Tnfsf13 Tnr Tnrc18 Tns2 Tns3 Tob1 Tpm1 Tpp1 Tppp Tra2a
Trabd2b Traf4 Tram1 Trank1 Trh Trib1 Trim15 Trim25 Trmt1 Tro Trpc1 Trpv2 Tsen15 Tshz2 Tspan3 Tsr2 Txndc12 Txndc16 Txnip Tyro3 Ufl1 Ugdh Ugt8a Ulk3 Unc5c
Unc80 Ushbp1 Usp24 Usp54 Utrn Vamp3 Vat1l Vcan Vgf Vipr2 Vmp1 Vps35l Vsig10 Vsir Vtn Vwa1 Vxn Wdr45 Wipf1 Wls Wscd1 Xylt1 Zbtb4 Zc3hav1 Zcchc24
Zdhhc14 Zdhhc2 Zfp276 Zfp365 Zfp462 Zfp488 Zfp639 Zfyve16 Zmym6 ZNF23 ZNF483 ZNF660 Znhit6 Zscan26

Down-regulated or lower (73):
- Htr1a (5-hydroxytryptamine (serotonin) receptor 1A)
- Slc26a7 (solute carrier family 26, member 7)
- Kctd12 (potassium channel tetramerisation domain containing 12)
- Lhx9 (LIM homeobox protein 9)
- Gdf5 (growth differentiation factor 5)
- Ly6g5b (lymphocyte antigen 6 family member G5B)
- Slc25a34 (solute carrier family 25, member 34)
- Cntn2 (contactin 2)
- Nav1 (neuron navigator 1)
- Ntng1 (netrin G1)
- Sack1e (scaffolding CK1 anchoring protein E)
- Dusp4 (dual specificity phosphatase 4)
- Slc6a6 (solute carrier family 6 (neurotransmitter transporter, taurine), member 6)
- Deup1 (deuterosome assembly protein 1)
- Eef1g (eukaryotic translation elongation factor 1 gamma)
- Ubap1l (ubiquitin-associated protein 1-like)
- Cldn23 (claudin 23)
- Lancl3 (LanC lantibiotic synthetase component C-like 3 (bacterial))
- Glud1 (glutamate dehydrogenase 1)
- Emilin2 (elastin microfibril interfacer 2)
- Pabpc1l (poly(A) binding protein, cytoplasmic 1-like)
- Smim43 (small integral membrane protein 43)
- Piwil4 (piwi-like RNA-mediated gene silencing 4)
- Hcn4 (hyperpolarization-activated, cyclic nucleotide-gated K+ 4)
- Tymp (thymidine phosphorylase)
- Nme5 (NME/NM23 family member 5)
- Cdh7 (cadherin 7, type 2)
- Kif27 (kinesin family member 27)
- Adra1b (adrenergic receptor, alpha 1b)
- Myom3 (myomesin family, member 3)
- Trpv6 (transient receptor potential cation channel, subfamily V, member 6)
- Helt (helt bHLH transcription factor)
- Ptms (parathymosin)
- Sec16b (SEC16 homolog B, endoplasmic reticulum export factor)
- Septin9 (septin 9)
- Cpne4 (copine IV)
- Casz1 (castor zinc finger 1)
- Hmgcr (3-hydroxy-3-methylglutaryl-Coenzyme A reductase)
- Pnoc (prepronociceptin)
- Srpx (sushi-repeat-containing protein)
- Grp (gastrin releasing peptide)
- Crocc2 (ciliary rootlet coiled-coil, rootletin family member 2)
- Rspo2 (R-spondin 2)
- Cd109 (CD109 antigen)
- Upp1 (uridine phosphorylase 1)
- Mpp4 (membrane protein, palmitoylated 4 (MAGUK p55 subfamily member 4))
- Fabp7 (fatty acid binding protein 7, brain)
- Cimip5 (ciliary microtubule inner protein 5)
- Plag1 (pleiomorphic adenoma gene 1)
- Nhlh2 (nescient helix loop helix 2)
- Ndst1 (N-deacetylase/N-sulfotransferase (heparan glucosaminyl) 1)
- Tas1r3 (taste receptor, type 1, member 3)
- Lrp2 (low density lipoprotein receptor-related protein 2)
- Fam72a (family with sequence similarity 72, member A)
- Aqp4 (aquaporin 4)
- Ttyh3 (tweety family member 3)
- Mgam (maltase-glucoamylase)
- Kcnj5 (potassium inwardly-rectifying channel, subfamily J, member 5)
- Tmem215 (transmembrane protein 215)
- Vim (vimentin)
- Heph (hephaestin)
- Fzd10 (frizzled class receptor 10)
- Tsacc (TSSK6 activating co-chaperone)
- Dspp (dentin sialophosphoprotein)
- Kcnk5 (potassium channel, subfamily K, member 5)
- Thbs2 (thrombospondin 2)
- Mmp9 (matrix metallopeptidase 9)
- Cbln2 (cerebellin 2 precursor protein)
- Trpc7 (transient receptor potential cation channel, subfamily C, member 7)
- Magel2 (MAGE family member L2)
- Limk1 (LIM domain kinase 1)
- Tssk4 (testis-specific serine kinase 4)
- Otx2 (orthodenticle homeobox 2)
